Organism: Rattus norvegicus
Source: Enrichr library TG GATES 2020
Set type: genes differentially expressed in rat or human cells and tissues after a compound
Resource: https://toxico.nibiohn.go.jp/english/

Genes (147):
Abcc3, Abhd2, Ackr4, Acly, Acss2, Adh1c, Adh7, Aifm2, Akr1b7, Akr1d1, Aldh1a1, Aldh1a7, Arhgap11a, Arl4a, Avpr1a, Baiap2l1, Bbs2, Bcl6, Bdh2, C11h21orf91, C5h1orf50, Ca3, Ca8, Cav2, Ccna2,
Ccnb1, Ccnd1, Cd74, Cdc73, Cdkn1a, Cdkn3, Cela1, Clca2, Clybl, Cpt1a, Cry1, Cry2, Csad, Cyp17a1, Cyp1a1, Cyp4a3, Dctpp1, Ddhd1, Dipk2a, Ect2, Edc3, Edem1, Eif1a, Elovl6, Enpp2,
Esm1, Evc, Fabp5, Fam151b, Fasn, Fbn1, Fcna, Fgf1, Fgl2, Fkbp5, Foxa1, Gbp7, Glyatl2, Gpam, Gstk1, Gsta3, H6pd, Hao2, Hmmr, Homer1, Id2, Igf2bp3, Inhbc, Insig1, Irx1,
Kif22, Knstrn, L3hypdh, Lama3, Ldaf1, Cdk1, Lmcd1, Lpar6, Lpin1, Lum, Lyst, Mcm10, Mcm6, Mdfic, Mdh1, Me1, Mfsd2a, Mid1ip1, Mki67, Mup4l1, Neu2, Nfil3, Nmrk1, Nox4, Nrip1,
Nuf2, Nusap1, Odf2l, Omd, Pbk, Pck1, Pclaf, Per2, Pklr, Plaat3, Pmepa1, Poteml2, Ppp2r1b, Prc1, Prlr, Prodh1, Prss32, Racgap1, Rapgef5, Rasgef1b, Rdh5, Rhob, Rtp4, Sdc4, Slc13a4,
Slc22a30, Slc22a8, Slc25a15, Slc2a5, Ca1, Slco3a1, Smc2, Spc25, Spring1, St6galnac4, Sult1c2a, Sult2a6, Tacc3, Tcf19, Tkfc, Tmcc2, Tmt1b, Tom1l2, Top2a, Tp53inp2, Ube2c, Ugt2b34l1

Set: 4d chlorpromazine
